Organism: Homo sapiens
Source: Enrichr library LINCS L1000 Chem Pert
Set type: genes differentially expressed after treatment with a drug or compound
Resource: https://clue.io/

Up-regulated or higher (29):
NRTN ABCA6 PRB1 C5 CCDC144A AKR1C3 NRF1 APOBR APAF1 KLK13 AKT3 ALOX5AP C6orf62 CA14 CHST5 ZSCAN2 CACYBP PLS1 DLEC1 NOTCH1 NRSN2 BATF DSG2 BMP3 ABCA5
CCDC81 HEMK1 ZSCAN18 RPA2

Down-regulated or lower (13):
ZYX, GFUS, ZZEF1, ZSCAN12, IPO9, HTR3A, ZNHIT3, CAPN10, TDRD3, POU4F2, XPNPEP1, ZRSR2, ZSCAN16

Gene set: CPC019 HT29 6H-BRD-K89451433-10.0
